# heptaminol-7313

Organism: Homo sapiens
Source: Harmonizome dataset CMAP Signatures of Differentially Expressed Genes for Small Molecules
Set type: small molecule perturbation
Association: gene-small molecule associations by differential expression of gene following small molecule perturbation
Measurement: gene expression by microarray

Increased expression (100):
- MTCL2 (microtubule crosslinking factor 2)
- KCNS1 (potassium voltage-gated channel modifier subfamily S member 1)
- HDAC9 (histone deacetylase 9)
- TOB2 (transducer of ERBB2, 2)
- HLA-DPA1 (major histocompatibility complex, class II, DP alpha 1)
- CCT6B (chaperonin containing TCP1 subunit 6B)
- VAMP2 (vesicle associated membrane protein 2)
- RBMS2 (RNA binding motif single stranded interacting protein 2)
- RGS12 (regulator of G protein signaling 12)
- CASP2 (caspase 2)
- SMC1A (structural maintenance of chromosomes 1A)
- PWAR5 (Prader Willi/Angelman region RNA 5)
- CALD1 (caldesmon 1)
- STAG3L4 (STAG3 cohesin complex component like 4 (pseudogene))
- SREBF2 (sterol regulatory element binding transcription factor 2)
- KCTD17 (potassium channel tetramerization domain containing 17)
- CCDC198 (coiled-coil domain containing 198)
- ALK (ALK receptor tyrosine kinase)
- TEX261 (testis expressed 261)
- HNRNPU (heterogeneous nuclear ribonucleoprotein U)
- SLC48A1 (solute carrier family 48 member 1)
- PILRA (paired immunoglobin like type 2 receptor alpha)
- MARS1 (methionyl-tRNA synthetase 1)
- IFNA14 (interferon alpha 14)
- FLJ11292
- PKP3 (plakophilin 3)
- SLC7A11 (solute carrier family 7 member 11)
- MUC1 (mucin 1, cell surface associated)
- NABP1 (nucleic acid binding protein 1)
- ANTXR1 (ANTXR cell adhesion molecule 1)
- PDE4D (phosphodiesterase 4D)
- SEMA4G (semaphorin 4G)
- GABRA2 (gamma-aminobutyric acid type A receptor subunit alpha2)
- MVK (mevalonate kinase)
- POM121L2 (POM121 transmembrane nucleoporin like 2)
- CTNND2 (catenin delta 2)
- H2BC17 (H2B clustered histone 17)
- TAOK2 (TAO kinase 2)
- SBNO2 (strawberry notch homolog 2)
- PAICS (phosphoribosylaminoimidazole carboxylase and phosphoribosylaminoimidazolesuccinocarboxamide synthase)
- LOXL3 (lysyl oxidase like 3)
- PRKAR2A (protein kinase cAMP-dependent type II regulatory subunit alpha)
- PHF20L1 (PHD finger protein 20 like 1)
- CREB5 (cAMP responsive element binding protein 5)
- GSK3A (glycogen synthase kinase 3 alpha)
- JAG1 (jagged canonical Notch ligand 1)
- ADCY6 (adenylate cyclase 6)
- TUSC3 (tumor suppressor candidate 3)
- ARFGEF2 (ARF guanine nucleotide exchange factor 2)
- UNC93B1 (unc-93B1 regulator of TLR signaling)
- LY86 (lymphocyte antigen 86)
- NF1 (neurofibromin 1)
- SENP3 (SUMO specific peptidase 3)
- MBTD1 (mbt domain containing 1)
- LRRFIP1 (LRR binding FLII interacting protein 1)
- RCBTB1 (RCC1 and BTB domain containing protein 1)
- DYRK1B (dual specificity tyrosine phosphorylation regulated kinase 1B)
- KLF13 (KLF transcription factor 13)
- ACRV1 (acrosomal vesicle protein 1)
- MINDY2 (MINDY lysine 48 deubiquitinase 2)
- THOC5 (THO complex subunit 5)
- GPR107 (G protein-coupled receptor 107)
- ARID3B (AT-rich interaction domain 3B)
- UBOX5 (U-box domain containing 5)
- SRRT (serrate, RNA effector molecule)
- OSBP2 (oxysterol binding protein 2)
- LAMA2 (laminin subunit alpha 2)
- GUCY1B2 (guanylate cyclase 1 soluble subunit beta 2 (pseudogene))
- PDLIM7 (PDZ and LIM domain 7)
- LIMK2 (LIM domain kinase 2)
- HERC4 (HECT and RLD domain containing E3 ubiquitin protein ligase 4)
- CPEB1 (cytoplasmic polyadenylation element binding protein 1)
- PDE6C (phosphodiesterase 6C)
- PHLDA3 (pleckstrin homology like domain family A member 3)
- TEDC2 (tubulin epsilon and delta complex 2)
- RUNX1 (RUNX family transcription factor 1)
- MLLT10 (MLLT10 histone lysine methyltransferase DOT1L cofactor)
- RGS10 (regulator of G protein signaling 10)
- FRMPD1 (FERM and PDZ domain containing 1)
- SPTB (spectrin beta, erythrocytic)
- GALK2 (galactokinase 2)
- MGAT2 (alpha-1,6-mannosyl-glycoprotein 2-beta-N-acetylglucosaminyltransferase)
- HOXA4 (homeobox A4)
- ACADSB (acyl-CoA dehydrogenase short/branched chain)
- SAYSD1 (SAYSVFN motif domain containing 1)
- UNC45A (unc-45 myosin chaperone A)
- ZNF41 (zinc finger protein 41)
- DIO3 (iodothyronine deiodinase 3)
- RND2 (Rho family GTPase 2)
- TRIM14 (tripartite motif containing 14)
- FMO5 (flavin containing dimethylaniline monoxygenase 5)
- RNPEPL1 (arginyl aminopeptidase like 1)
- INPP4A (inositol polyphosphate-4-phosphatase type I A)
- IKZF1 (IKAROS family zinc finger 1)
- LRRC61 (leucine rich repeat containing 61)
- NSD3 (nuclear receptor binding SET domain protein 3)
- SIPA1L3 (signal induced proliferation associated 1 like 3)
- HOMER3 (homer scaffold protein 3)
- RARA (retinoic acid receptor alpha)
- TBXA2R (thromboxane A2 receptor)

Decreased expression (100):
- ABTB2 (ankyrin repeat and BTB domain containing 2)
- ACBD4 (acyl-CoA binding domain containing 4)
- AKR1B1 (aldo-keto reductase family 1 member B)
- ANKRD13C-DT (ANKRD13C divergent transcript)
- ANXA10 (annexin A10)
- ASB13 (ankyrin repeat and SOCS box containing 13)
- ASB8 (ankyrin repeat and SOCS box containing 8)
- B4GALT2 (beta-1,4-galactosyltransferase 2)
- BCORL1 (BCL6 corepressor like 1)
- C6orf47 (chromosome 6 open reading frame 47)
- CA5BP1 (carbonic anhydrase 5B pseudogene 1)
- CABYR (calcium binding tyrosine phosphorylation regulated)
- CBR4 (carbonyl reductase 4)
- CCDC68 (coiled-coil domain containing 68)
- CCDC85C (coiled-coil domain containing 85C)
- CCNJL (cyclin J like)
- CCZ1B (CCZ1B vacuolar protein trafficking and biogenesis associated)
- CDADC1 (cytidine and dCMP deaminase domain containing 1)
- CDON (cell adhesion associated, oncogene regulated)
- CENPO (centromere protein O)
- CFAP69 (cilia and flagella associated protein 69)
- CLDN15 (claudin 15)
- CNKSR1 (connector enhancer of kinase suppressor of Ras 1)
- CORO1A (coronin 1A)
- CTSF (cathepsin F)
- CYP17A1 (cytochrome P450 family 17 subfamily A member 1)
- DLK1 (delta like non-canonical Notch ligand 1)
- DNAL4 (dynein axonemal light chain 4)
- DTWD1 (DTW motif tRNA-uridine aminocarboxypropyltransferase 1)
- EPN2 (epsin 2)
- EPN3 (epsin 3)
- F3 (coagulation factor III, tissue factor)
- FBXW7 (F-box and WD repeat domain containing 7)
- FUZ (fuzzy planar cell polarity protein)
- HSD17B2 (hydroxysteroid 17-beta dehydrogenase 2)
- HSD3B2 (hydroxy-delta-5-steroid dehydrogenase, 3 beta- and steroid delta-isomerase 2)
- KIAA0319L (KIAA0319 like)
- KPTN (kaptin, actin binding protein)
- KYAT1 (kynurenine aminotransferase 1)
- L2HGDH (L-2-hydroxyglutarate dehydrogenase)
- LMCD1 (LIM and cysteine rich domains 1)
- MANBA (mannosidase beta)
- MAP3K2 (mitogen-activated protein kinase kinase kinase 2)
- MAPK12 (mitogen-activated protein kinase 12)
- METTL16 (methyltransferase 16, RNA N6-adenosine)
- METTL25B (methyltransferase like 25B)
- MFGE8 (milk fat globule EGF and factor V/VIII domain containing)
- MICAL1 (microtubule associated monooxygenase, calponin and LIM domain containing 1)
- MN1 (MN1 proto-oncogene, transcriptional regulator)
- MON1B (MON1 vesicular trafficking associated B)
- MPP1 (MAGUK p55 scaffold protein 1)
- MX1 (MX dynamin like GTPase 1)
- NME5 (NME/NM23 family member 5)
- NXPH4 (neurexophilin 4)
- OR7E156P (olfactory receptor family 7 subfamily E member 156 pseudogene)
- OSMR (oncostatin M receptor)
- P3H2 (prolyl 3-hydroxylase 2)
- PACS1 (phosphofurin acidic cluster sorting protein 1)
- PARD6A (par-6 family cell polarity regulator alpha)
- PAX9 (paired box 9)
- PEX13 (peroxisomal biogenesis factor 13)
- PIM2 (Pim-2 proto-oncogene, serine/threonine kinase)
- PLCB3 (phospholipase C beta 3)
- PLEKHO2 (pleckstrin homology domain containing O2)
- PPP2R3B (protein phosphatase 2 regulatory subunit B''beta)
- PRICKLE3 (prickle planar cell polarity protein 3)
- PUS7L (pseudouridine synthase 7 like)
- QTRT1 (queuine tRNA-ribosyltransferase catalytic subunit 1)
- RAB3IL1 (RAB3A interacting protein like 1)
- RASSF8 (Ras association domain family member 8)
- RCBTB2 (RCC1 and BTB domain containing protein 2)
- RPP25 (ribonuclease P/MRP subunit p25)
- RPS21 (ribosomal protein S21)
- RUNDC3B (RUN domain containing 3B)
- S100A3 (S100 calcium binding protein A3)
- SEC14L2 (SEC14 like lipid binding 2)
- SERPINI1 (serpin family I member 1)
- SGTA (small glutamine rich tetratricopeptide repeat co-chaperone alpha)
- SH3TC2 (SH3 domain and tetratricopeptide repeats 2)
- SLC25A40 (solute carrier family 25 member 40)
- SMPDL3A (sphingomyelin phosphodiesterase acid like 3A)
- SOX12 (SRY-box transcription factor 12)
- SPEG (striated muscle enriched protein kinase)
- STAR (steroidogenic acute regulatory protein)
- SUGCT (succinyl-CoA:glutarate-CoA transferase)
- TCN1 (transcobalamin 1)
- TEAD3 (TEA domain transcription factor 3)
- TMA16 (translation machinery associated 16 homolog)
- TMEM183A (transmembrane protein 183A)
- TMEM242 (transmembrane protein 242)
- TRAIP (TRAF interacting protein)
- TRPM4 (transient receptor potential cation channel subfamily M member 4)
- UBQLN4 (ubiquilin 4)
- USP27X (ubiquitin specific peptidase 27 X-linked)
- ZNF180 (zinc finger protein 180)
- ZNF254 (zinc finger protein 254)
- ZNF34 (zinc finger protein 34)
- ZNF415 (zinc finger protein 415)
- ZNF552 (zinc finger protein 552)
- ZXDC (ZXD family zinc finger C)
